Organism: Homo sapiens
Source: Harmonizome dataset Carcinogenome Chemical Perturbation Carcinogenicity Signatures
Set type: small molecule perturbation
Association: gene-small molecule perturbation associations by differential expression of gene following small molecule perturbation
Measurement: gene expression by L1000 assay

Increased expression (27):
CHN1 LAGE3 PPARG CIAO3 STIMATE PNKP UBQLN2 BZW2 ATP11B SSBP2 GATA2 PMM2 TCFL5 CLPX GPER1 IKBKE HLA-DRA RRS1 CYCS UBR7 ADAT1 SIRT3 PPIC APRT GPATCH8
ANTKMT ZNF589

Decreased expression (21):
- NRIP1 (nuclear receptor interacting protein 1)
- LDHD (lactate dehydrogenase D)
- PPP2R5E (protein phosphatase 2 regulatory subunit B'epsilon)
- CDKN1B (cyclin dependent kinase inhibitor 1B)
- GDF15 (growth differentiation factor 15)
- SLC7A5 (solute carrier family 7 member 5)
- ZNF586 (zinc finger protein 586)
- EGF (epidermal growth factor)
- HERPUD1 (homocysteine inducible ER protein with ubiquitin like domain 1)
- GNAS (GNAS complex locus)
- CCNB2 (cyclin B2)
- PYGL (glycogen phosphorylase L)
- CASP7 (caspase 7)
- PKIG (cAMP-dependent protein kinase inhibitor gamma)
- USP36 (ubiquitin specific peptidase 36)
- PRPF4 (pre-mRNA splicing tri-snRNP complex factor PRPF4)
- FDFT1 (farnesyl-diphosphate farnesyltransferase 1)
- SLC16A6 (solute carrier family 16 member 6)
- NR4A2 (nuclear receptor subfamily 4 group A member 2)
- EMX2 (empty spiracles homeobox 2)
- TEX30 (testis expressed 30)

Gene list: CRCGN013_HEPG2_24H:D23
trichlorofluoromethane 2.5 um perturbation at 24 h in HEPG2 (Carcinogenome)
